DLG5
Homo sapiens, Harmonizome dataset LINCS L1000 CMAP CRISPR Knockout Consensus Signatures

discs, large homolog 5 (Drosophila). This gene encodes a member of the family of discs large (DLG) homologs, a subset of the membrane-associated guanylate kinase (MAGUK) superfamily. The MAGUK proteins are composed of a catalytically inactive guanylate kinase domain, in addition to PDZ and SH3 domains, and are thought to function as scaffolding molecules at sites of cell-cell contact. The protein encoded by this gene localizes to the plasma membrane and cytoplasm, and interacts with components of adherens junctions and the cytoskeleton. It is proposed to function in the transmission of extracellular signals to the cytoskeleton and in the maintenance of epithelial cell structure. Alternative splice variants have been described but their biological nature has not been determined. [provided by RefSeq, Jul 2008] (NCBI Entrez Gene Database, 9231)

Link: https://ncbi.nlm.nih.gov/gene/9231
Set type: gene perturbation
Association: gene-gene associations by differential expression of gene A following perturbation of gene B
Measurement: gene expression by L1000 assay

Increased expression (250):
RPS4Y1, CXCL10, HOPX, DNAJA3, GBP1, CXCL11, KDM5D, CXCL9, MAP7, GSTA4, BCHE, RXRA, PMP22, C1QA, COL4A5, IDO1, LGR5, EIF1AY, GZMA, ANOS1, ACADVL, CP, IFI44L, SFTPB, SLIT2,
KANK2, COLEC12, DEGS1, LDOC1, C1QB, FZD5, TCTA, AKR1B1, KCNN2, KRT1, LGR4, RERE, A2M, NVL, MLEC, ELP1, AKT1, MLPH, PIN1, ALDH3A2, PLCB3, IL2RB, KIF20A, GANAB, GSTT1,
LAMA4, EIF4G3, HMG20B, REEP1, CCDC86, PRC1, SFTPA2, SPRY1, IMPA2, LAPTM4B, PRUNE2, RPL10, PGGHG, SFN, PAFAH1B1, GSAP, BNIP3, CHI3L1, UBR4, VPS72, PXN, EZH2, ME1, CNPY3, DENND2B,
CMTR1, GRIA2, PTP4A3, HOXB2, KCNK3, SEMA4D, CAMK1, PRF1, SPRED2, NUCB1, LRIG1, SIDT2, PMF1, SNHG14, GPX3, CCL8, ABCB6, FANCL, MMP1, SLC6A8, MAGED1, USP18, SERPINI1, GGA1, VEGFA,
GNA11, TCF4, TLE4, CCL4, ENO2, BTBD3, DDX60, ADO, SPEN, AMDHD2, SPINK2, P4HB, TSPAN12, PTN, LIMA1, GJA1, FGL2, DENND4B, COL4A6, RBFOX2, HPGD, EPHX2, LIMCH1, CCN3, NOVA1,
HLA-B, CD164, FLOT1, P3H2, ACIN1, SLC25A11, ATP2B4, LGALS8, TIMP3, RHOA, HLA-C, APMAP, NELL2, FCER2, RAD23A, APLP2, ASAP3, CDC42BPB, KIF1B, MEIS2, NNT, ACACA, MAP3K4, SLCO2B1, GPATCH8,
RPA1, MCM3, NPLOC4, SFTPD, GCLC, CELSR1, TOP2A, EML3, LMNB2, HLA-DPA1, DNM1, SETDB1, ACSL1, SUB1, XCL1, LY6E, MTCL1, SIGLEC1, RCAN2, EPB41L3, CDC25B, PLOD1, PHACTR2, PON3, PER3,
EXOC7, KRT16, GZMH, CPB1, FAM3C, AIM2, SEPTIN10, CHST2, TMSB15A, SLC38A10, NUMA1, TTC3, IL32, H2AX, B4GALT3, NPY, OGFOD3, DMPK, PHLDA2, GAL, GDI1, GNAO1, DNMT1, EGR2, NOTCH2,
TMEM158, TRMT5, MICAL3, ITGB2, SH3GLB2, SMARCA4, GTF3C1, ACTC1, PIAS3, RBPMS, STUB1, ALG13, FAM13A, ABCF1, MS4A6A, MEX3D, RAPSN, TRIO, PPL, PYGL, CHKB, SPON1, BTN3A1, RRBP1, KLHDC3,
ABCC3, NPC1, BCAT2, DGS2, COPS7A, ATP1B1, HLA-F, CROCCP2, TDO2, PRPF19, ABCC4, RAB38, ARID1A, CDK19, SFTPC, ILF2, CD46, NISCH, COL9A2, BTN3A3, OS9, CD2, ZNF266, KHSRP, KIF5B

Decreased expression (249):
ADIRF, S100P, ANXA1, MT1H, DKK1, CXCL12, MT1X, MT1F, MT1E, MT1G, PDCD4, MT1HL1, TMT1A, CXCL8, DAXX, HSPA1A, HSPH1, CRABP1, ADD3, KRT23, CRK, ALCAM, AREG, ELF1, EIF2S3,
SERPINA3, KRT19, MMD, MKNK2, GPM6B, SLC5A6, CEMIP, F2RL1, CFD, DUSP3, HOMER1, TOB1, ZBTB18, RPS27L, PEG3, F3, RRAGD, NGRN, PROM1, CALB1, GPRC5A, MAP1LC3B, PLPBP, ZNF165, H2BC5,
XPNPEP1, EIF5, TFPI2, HSPB1, ZNF652, HSPD1, ATP6V0B, PLIN2, SLC30A1, DNAJB4, GNG5, IL6ST, SPRR3, AZIN1, LMO2, XIC, TIMM22, TAC1, ZBTB10, ACAT2, IGF2BP2, LRRFIP1, CYBA, ATP6V1H, MT2A,
PADI2, POLR2I, LYZ, ZNF721, PPP1R16B, THBS1, SGCE, ZNF281, PENK, LCP1, FABP5, PHLDA1, RELN, CARMIL1, SPINK1, MAL, CYP4B1, RRS1, CYP1B1, METRN, LITAF, KCNJ16, PTGES, HSBP1, AHCY,
SAT1, CCN2, MRPL18, RIPK2, THBS2, TPBG, RGS4, WDR43, CDKN1A, PPP3R1, CSTA, GOLT1B, EIF5A, ABHD5, PITX3, GPX7, CMPK1, GABRP, DEFB1, ZMAT3, STXBP2, CD200, LCN2, PELI1, CAB39,
AK4, ATF3, SERPINA5, AKIRIN1, ZNF423, UBE2B, DHRS2, LEFTY1, HOXC6, CAST, ARPC3, LMCD1, ACTA2, MFAP3L, PLIN3, RCAN1, PABPC4, DOK5, DNAJC6, ERGIC2, IL1R1, MAFG, RAB11FIP1, DNAJB9, FST,
ISG20, MPO, GREM1, RASSF2, CLDN10, ID3, PIK3IP1, LGALS13, MYO1B, SLC2A10, DDX21, CCL20, ADH5, ANXA2P2, WWC1, TRAM1, HMGA1, AP3S1, EVI2A, SLC12A1, MICB, THBD, DPEP1, HEXB, UMOD,
TM4SF1, YWHAB, PDIA3, IER3, TRIM8, CHMP1B, MUC5AC, GINS4, RNASET2, FKBP5, RPA3, DARS1, ITGB1BP1, IER5, PMAIP1, GLUD1, EBNA1BP2, BAX, FAM171A1, SLC12A2, YPEL5, KCNJ15, LAMP5, QPRT, OGFOD1,
HAT1, BLNK, INSR, LXN, DNAJC15, TMEM243, ICAM2, NPHS2, TGFA, ELOVL2, SNRPG, VAMP8, ALDOB, BAMBI, NANS, POU2AF1, PTEN, TGIF1, IGF1R, EFHD1, ATG3, JADE3, CNOT4, VPS35, FXR1,
SLIRP, ITM2C, CNTN1, WIF1, OSBPL9, TFDP1, GMDS, HSD11B2, IRX5, PPCS, TXNL1, PNO1, NUP93, OLFML3, NOLC1, GUCY2C, BTBD1, KLHL24, CHST15, ATP5PD, BID, ATP6V1D, SHOC2, SLC16A5
